# AC017048.3-ASO_G0163364_AD_01-DEGs

Organism: Homo sapiens
Source: Enrichr library FANTOM6 lncRNA KD DEGs
Set type: genes differentially expressed after knockdown, knockout, mutation or overexpression of the named gene
Resource: https://fantom.gsc.riken.jp/6/

Up-regulated or higher (539):
FDXR, MIR1282, LYNX1, PDPR2P, ZNF563, CLHC1, IFI35, AMDHD2, SCNN1D, PPP1R15A, LGALS3BP, ZNF337, HCG27, RRAD, SDHAP1, JUNB, HSD17B14, ANKRD36, CES2, B3GNT8, OBSCN, CABYR, CTC-338M12.4, LINC01237, HELZ2,
FAM86HP, TEP1, SNX32, FLYWCH1, SMCR8, ATAD2B, SARDH, LINC00174, LOC107984974, AQP3, SH2D6, NUP50-DT, BHLHE40, TNFRSF10C, UNC5B-AS1, SDHAP3, MIAT, TMEM91, APBB3, FAM156B, HDAC10, TRIM22, RPS6KA1, SLC16A1-AS1, LNCOG,
ZC3H12A, MALAT1, ZNF471, LINC02432, YOD1, PARP9, FCHSD1, FBXO44, IFIT1, HSPA4L, ATP6V0A1, MOB3C, ISYNA1, NPIPB2, SLC25A45, SNHG8, ASTN2, ZNF600, GLT1D1, MICU3, PFKFB2, TTC21A, ZNF433, MIR34AHG, ESF1,
ZNF79, MIR3190, WASHC2FP, TP53I3, LOC124901151, ZNF404, WHRN, PVT1, SH3TC1, ZNF468, CATSPERG, RN7SL521P, SCARNA7, LINC01271, ANKAR, FLCN, EME2, ARVCF, LOC100505715, OAS1, BCL2L11, LOC105378663, LINC01679, CATSPER2, SNHG26,
LMCD1, JARID2, SLC22A15, LINC00886, ZFYVE27, ATG16L2, RGL3, LRP5L, MDM2, GRIK5, C6orf52, ALDH1A2, BLOC1S2, PAQR5-DT, NEFM, THSD1, PURPL, SLC67A1, ZNF252P-AS1, SLC60A2, RNF122, CEP126, SEMA3B, DDIT3, PLCXD2,
OSBPL7, ZFC3H1, TSNARE1, TYMP, TTC32, GNAS-AS1, NAPRT, MZF1, IFI44L, PTCHD4, ACTG1P24, GALT, CA11, IFIT3, WNT9A, CPEB2, TMEM8B, LARP4B-DT, BTBD19, PLEKHG5, STAT2, ANKRD29, CEP95, CMYA5, ABCA1,
TNFRSF14, TSPAN10, BMS1P4, KATNAL2, LOC100134368, REL, AHSA2P, TGFB3, MIR132, CYFIP2, GDF15, SLC25A4, CCNL1, ADAMTS13, ACER2, CLCN6, KIFC2, PLTP, PMS2P3, ISG15, IP6K3, ZNF699, SMG1P1, TDG, NR4A1,
ACSS2, INKA2-AS1, PLAAT3, PLA2G6, ZNF195, ZNF510, LOC100507156, LOC644656, CTCF-DT, PTGS2, TXLNGY, PARP10, MIR3677HG, SESN2, IRF2BP2, DYRK3, MATCAP1, CES4A, AVPI1, SPACA6, GMIP, NUDT16-DT, BATF2, SDHAP2, MIR5091,
PARP14, RN7SKP11, PICART1, EPSTI1, CDKN1A, PARAIL, NFKBIZ, RIGI, CLDN1, RGS11, SUSD6, RENBP, AP1G2, LOC642361, OAS2, LIF, MTMR9LP, ZNF662, LINC02615, TTC34, RALGDS, TYMSOS, CENATAC, SLC25A27, WASH2P,
DNAI3, PROCR, TOB1-AS1, ZNF567, PCSK4, SNCG, ADCK5, FAM167B, UVSSA, ZNF789, TRAF3IP2-AS1, GDNF, NEIL1, CROCCP2, CCDC183-AS1, TCN2, CTC1, LGALS9, ANKRD13D, EOLA1-DT, LOC731157, PTPRH, PLD1, ZNF383, IER5,
WDR81, PAPLN, RCBTB1, GLDN, DNASE1, RHBDD3, LOC105371824, PIPOX, STAM-DT, CPEB2-DT, LENG8, RPL23P2, ZNF594, ALS2CL, ATG2A, HERC6, EP400P1, QPRT, MOV10L1, ASH1L-AS1, MIR3188, INTS6L, PDE7A, BTN2A2, NLRC5,
ZBTB37, FAS, RHBDL1, FOS, CCDC9B, ZNF56P, PHLDB3, PSTPIP2, RPS6KL1, STX1B, UBE2Q2P1, GPR157, CALCOCO1, CCDC142, IRF7, CLEC2D, ZNF783, MXD1, ADCY4, MYO15B, HLA-L, EPS8L2, PIDD1, IFI27, EAF1,
SRGAP3, ACAD11, HSD3B7, GLI4, RNF208, ABCA5, SHFL, MEG3, ACBD4, ENGASE, ZBTB48, FBXW7, CBLN3, BHLHE40-AS1, TSSC2, RNA5SP284, ZNF441, PGPEP1, TM7SF2, TRIM52, LAPTM5, PELATON, DCP1B, SEC61A2, ZMIZ1-AS1,
VAMP8, PLD6, EFCAB13, ZNF589, KHDC4, DDX60L, IRF9, CCDC144BP, ZNF77, MIR22HG, ZNF337-AS1, NOL3, GABRE, SLC2A1-DT, SYNGAP1, PLEKHG1, KANTR, CCL26, PHLDA3, ZNF91, CIBAR2, CLSTN3, ZNF248, PAPPA, RHBDF2,
STAP2, IFI6, SNHG22, HOOK2, GGT7, TBKBP1, AHNAK2, RNU2-11P, ZFP3, NEU1, TCEA3, ZNF462, ERN1, ZNF436-AS1, MIR222, NR1H3, TSSK3, DYRK3-AS1, SESN1, ADPRHL1, BTG2, PIK3R3, PDXDC2P, MAPK8IP3, CCT6A3P,
L3MBTL1, PLEKHM1, CORO6, ZNF385A, TENT5A, CACNB1, TIGAR, MAP3K12, ATF3, ANKRA2, VWCE, RFX3-DT, LINC01970, DHX58, SLFN5, PGF, PPM1D, HDAC9, NEAT1, LINC00106, IP6K2, GPR132, GASK1B, THEMIS2, TYSND1,
PGAP1, IL11, MYCBPAP, TEPSIN, TNFRSF10B, ZSCAN32, NPIPB5, RNF19B, CEP85L, KDM6B, NRBP2, SACK1H, ADAMTSL4, GGT1, TEDC2-AS1, SPAG4, DGKQ, CHKB-CPT1B, OPLAH, GCHFR, ANKMY1, PLK3, LINC00954, HHAT, SMG1P5,
LYST, TMEM140, ZNF564, SPATA18, ZNF841, PDXDC2P-NPIPB14P, NR4A3, PRDM1, SACK1G, LENG8-AS1, PER2, GUSBP11, STX3, TNFRSF10A, ECHDC2, PROCA1, FBXL9P, MAP4K2, VEGFA, TUBG2, MX2, OTULIN-DT, POLG2, TRAF1, LINC01270,
CABP4, PLK2, FN3K, NCR3LG1, THUMPD2, NAPB, CLUHP3, RFX5, ULBP1, LOC100505915, INTS6-AS1, TMEM198B, LACC1, PLCL2, OLMALINC, COL7A1, ABCA7, IFIT2, SPATA20, ANKRD24, SLC30A1, UCP2, MAMDC4, GADD45A, LINC02104,
ZNF425, CLASRP, COPB2-DT, XAF1, SPIN3, C1RL-AS1, BCL6, EOLA2-DT, CSAD, EDA2R, GASK1B-AS1, LINC01629, AGRN, LY6S-AS1, MIR191, RUSC1-AS1, PTGIR, INKA2, CROCCP3, LINC00472, HIP1R, OAS3, CIMAP1B, SOX6, IGDCC4,
STARD9, RGPD2, BFSP1, TUFT1, MTHFR, TOB1, PRICKLE2, RNF207, CHKB, MANBA, KSR1, MIR3189, IFIH1, LINC-PINT, TRIM66, LNCTAM34A, MZF1-AS1, SIK1, USP18, LINC01732, LPIN3, GABBR1, POU5F1, DDB2, ARHGEF3,
TP53INP1, SLC26A11, VIRMA-DT, GOLGA8B, CPEB4, NBEAL2, PLXNB3, PMAIP1, PSG8-AS1, SHC4, IL12A, TSGA10, MX1, SLC16A5

Down-regulated or lower (299):
ACKR4, ACTA2, ACTB, ACTG2, ACTN1, ADD3, ADGRG6, ADRA1D, AK5, ALG10, ALG10B, ANKRD10, ANKRD50, ANKUB1, ANLN, AP3S1, APCDD1L, ARL5AP3, ATOSA, ATP13A3, ATP6V1G3, AVEN, AZIN1, BCL2L12, BIRC5,
BOLA1, BORA, BRD10, BUB1, CACNA2D1, CAMK2N1, CAV1, CBR3, CCDC89, CCDC91, CCNA2, CCNB2, CD82, CDCA8, CDCP1, CDH13, CDK19, CDKAL1, CDKL1, CDKN2C, CEP20, CEP44, CHD1L, CKAP2L, CKS2,
CNN1, COL12A1, COL27A1, COL5A3, COX7B, COX8A, CPSF2, CWC27, CWF19L1, DAP, DCAF6, DCBLD2, DCLRE1B, DEXI, DIRAS3, DLGAP5, DOCK10, DPM3, DTWD1, EDIL3, EIF4E, EML1, ENOX1, EPB41, EVI5L,
EXOSC8, FABP5, FAM149B1, FANCM, FKBP1C, FMC1, FOXM1, GINS3, GLCE, GLIPR1, GPR137B, GPX8, GREM1, GREM2, GSPT1, GYG2P1, H1-10, H1-2, H1-3, H1-5, H2AC13, H2AC20, H2AC21, H2AC6, H2AC7,
H2BC11, H2BC12, H2BC12L, H2BC13, H2BC15, H2BC21, H2BC4, H2BC5, H3C12, H3C15, H3C4, H4C11, H4C3, H4C8, HAT1, HES1, HMGB2, HMGB3P6, HMMR, HNRNPA2B1, HSD17B2, HSH2D, ID1, IDH2, IFT81,
IMMP2L, IMPACT, JAM3, KIAA0586, KIF20A, KIF20B, KIF23, KIF2C, KIF9, KLC4, KLHL13, KPNA2, KRT10-AS1, LINC00517, LOC730098, LOXL1-AS1, LRCH1, LRCH2, LTBP1, MAGEH1, MALL, MAP1B, MAP2, MBOAT2, MCM6,
MCM8, MEDAG, MIR3143, MIR3193, MPPE1, MTHFD2L, MXD3, NASP, NCAPD2, NCAPH2, NCOR1, NDUFAF2, NEK2, NFKB1, NLGN1, NMT2, NPM1, NR1D2, NSD3, NT5DC1, NTAQ1, NUCKS1, NUP37, NXF1, OLFML2B,
ORC3, OTUD6B-AS1, PARPBP, PCOTH, PEAK1, PELI2, PEX39, PFKP, PGM1, PHF19, PIAS2, PIGC, PLK1, POC1A, PODXL, POGLUT2, PPIL1, PRDX6, PRIM1, PRPS2, PRR11, PTMAP5, PUS7L, PYGO1, PYURF,
RAB3B, RALGPS2, RBM3, RFLNB, RIN3, RMDN3, RNF26, RPA1, RPA3, RPL22L1, RPL23AP42, RPL27AP6, RPL39, RPL4P4, RPS27AP12, RPS27AP16, RPS29, RRAS2, RSRC1, SAP30-DT, SBF1, SCN8A, SDCCAG8, SDHAF3, SEC24D,
SEMA3A, SEPTIN10, SEPTIN11, SEPTIN2, SFRP1, SIVA1, SIX1, SLC30A6, SLC7A14, SLMAP, SMAD5, SMC2, SMIM10, SMIM26, SMIM30, SMPDL3A, SNHG19, SNORD18B, SNORD60, SNORD97, SNRPB, SNRPG, SOS2, SPIN4, ST8SIA2,
STAG2, STK32B, STMN1, SYTL4, TAGLN, TCF12, TCF7, TMED8, TMEM158, TMSB15A, TMSB15B, TOP2A, TP53, TPT1, TRAM1L1, TRHDE, TRIM59, TRIM59-IFT80, TRIP13, TRNP1, TTF2, TTK, TUBA1C, TUBB, TUBB4B,
TUBBP1, TUSC3, TYMS, UBFD1, USP31, VASP, VAT1L, VCF2, VPS35L, VPS45, WDR24, WLS, XPO6, YJU2, ZDHHC20, ZFP36L2, ZFP69B, ZMYND11, ZNF112, ZNF260, ZNF511, ZNF664, ZNF664-RFLNA, ZYX
